BRD-A02180903_BETAMETHASONE_VCAP_24.0_h_10.0_um
Homo sapiens, Harmonizome dataset LINCS L1000 CMAP Signatures of Differentially Expressed Genes for Small Molecules

Set type: small molecule perturbation
Association: gene-small molecule associations by differential expression of gene following small molecule perturbation
Measurement: gene expression by L1000 assay

Increased expression (23):
- TOB1 (transducer of ERBB2, 1)
- DUSP4 (dual specificity phosphatase 4)
- NPY (neuropeptide Y)
- ID4 (inhibitor of DNA binding 4)
- 1060P11.3
- DAG1 (dystroglycan 1)
- RAP1GAP (RAP1 GTPase activating protein)
- RBM47 (RNA binding motif protein 47)
- OAT (ornithine aminotransferase)
- HOMER2 (homer scaffold protein 2)
- QPCT (glutaminyl-peptide cyclotransferase)
- ALDH1A3 (aldehyde dehydrogenase 1 family member A3)
- CRISPLD2 (cysteine rich secretory protein LCCL domain containing 2)
- CA2 (carbonic anhydrase 2)
- SYNM (synemin)
- F3 (coagulation factor III, tissue factor)
- IRS2 (insulin receptor substrate 2)
- ANKRD10 (ankyrin repeat domain 10)
- AREG (amphiregulin)
- PLAT (plasminogen activator, tissue type)
- CYP1B1 (cytochrome P450 family 1 subfamily B member 1)
- NLRP2 (NLR family pyrin domain containing 2)
- ITGA6 (integrin subunit alpha 6)

Decreased expression (7):
- FRY (FRY microtubule binding protein)
- IGL (immunoglobulin lambda locus)
- KCNJ2 (potassium inwardly rectifying channel subfamily J member 2)
- ENO1 (enolase 1)
- MCM2 (minichromosome maintenance complex component 2)
- BCL11A (BCL11 transcription factor A)
- SFTPB (surfactant protein B)
